Organism: Homo sapiens
Source: Enrichr library MCF7 Perturbations from GEO
Set type: genes differentially expressed in MCF7 cells after a perturbation
Resource: http://www.ncbi.nlm.nih.gov/geo/

Up-regulated or higher (386):
ACTG1, ACTR3, AEN, AK3, AMD1, AMOTL2, ANKHD1-EIF4EBP3, ANLN, ANXA3, ARCN1, ARF4, ARFGAP2, ARID1A, ARL6IP1, ARL8B, ARPP19, ATAD2, ATF4, ATOSA, ATP1B1, ATP1B3, ATP5F1E, ATP5MG, ATP5MJ, ATP5MK,
ATP6AP1, ATP6V0B, ATP6V0C, ATP6V0D1, ATP6V0E1, ATP6V1A, ATP6V1B2, ATP6V1D, AURKA, AVPI1, AZIN1, B2M, BASP1, BCAS2, BLOC1S2, BOD1, BOLA2, BTBD1, BTG1, BTG2, BUD31, BZW1, CCNG1, CCNH, CCNL1,
CD164, CDC20, CDC25B, CDC50A, CDCA2, CDCA3, CDCA4, CDCA8, CDK1, CDKN1A, CDKN2AIP, CDKN3, CENPE, CENPW, CERS2, CFAP20, CHCHD2, CHD1, CHMP2B, CIART, CKS1B, CKS2, CLK1, CMC2, CNBP,
COPZ1, COX17, COX5A, COX7A2, COXFA4, CRK, CRY1, CYB561, CYC1, CYCS, CYSTM1, DBF4, DCTN3, DCTN6, DDB2, DDX21, DDX39A, DDX6, DEPDC1, DLGAP5, DPM1, DRG1, DSTN, DYNLL1, EEF1A2,
EFNA1, EIF1, EIF1B, EIF4A2, EIF5, ELOC, ELOVL7, EMC7, ENSA, EPCAM, EPR1, ESRP1, ETFA, ETNK1, F11R, FAM133B, FAM168B, FAM53C, FAS, FAU, FIS1, FRAT2, FTH1, FUNDC2, G2E3,
GABARAP, GABPB1, GADD45A, GAS2L3, GDI1, GET3, GHITM, GLO1, GNG5, GOLPH3, GOLT1B, GOT1, GPX4, GRINA, GTF2B, H1-0, H1-10, H2AC19, H2AJ, H2BC12, H3P6, H4C11, H4C3, HACD2, HACD3,
HAUS3, HIF1A, HMGB2, HMGN1, HSPA4, HSPA5, ID1, ID2, ID3, IER3IP1, IER5, IMPA1, ISCU, IST1, ITM2B, KANSL2, KCTD9, KHDC4, KIF18B, KIF20A, KIF2C, KIF5B, KLF10, KMT2E, KPNA2,
KPNA4, KRT10, LAMTOR3, LAPTM4A, LEMD3, LOC100129361, LOC100289026, LOC728825, LSM1, MAD2L1, MAL2, MAP1LC3B, MAPRE1, MB21D2, MDM2, MED21, MIEN1, MIS12, MMGT1, MRFAP1, MRFAP1L1, MRPL22, MRPL32, MRPL33, MRPL49,
MTCH1, MTPN, MYADM, MYL12A, MYL6, NAA50, NAXE, NCAPD2, NCAPG, NCAPG2, NCBP2, NCKAP1, NCOA3, NCOA4, NDC80, NDFIP1, NDUFA13, NDUFB5, NEAT1, NEK7, NEU1, NFKBIA, NGRN, NINJ1, NOP10,
NOTCH2NLA, NPTN, NR1D2, NRAV, NUSAP1, NXF1, ODC1, OGA, OSTC, PAIP2, PAN3, PBK, PCNA, PDCD10, PDRG1, PEA15, PHLDA3, PIGY, POLR2G, POLR2K, POLR2L, POM121C, PPM1D, PPP1R12A, PPP1R15B,
PPP2CB, PPT1, PRC1, PRKAR1A, PRNP, PRP4K, PRR11, PSMD8, PSMG2, PTTG1, PUM1, RAB10, RAB1A, RAB5A, RAB5IF, RACGAP1, RAE1, RAP1B, RBM4, RBPJ, RIT1, RNF114, RNF138, RNF139, ROMO1,
RPL22L1, RPL36AL, RPL7L1, RPS27L, RPS6KB1, RPS9, RSRC2, RTN4, S100A10, S100A11, SAR1B, SAT1, SBDS, SC5D, SCAF8, SCYL2, SDCBP, SEC61G, SELENOF, SELENOT, SEM1, SERINC1, SERTAD1, SF3B1, SF3B4,
SGO2, SGPP1, SHCBP1, SHOC2, SKA2, SKP1, SLC19A2, SLC3A2, SLC7A5P1, SMNDC1, SNHG1, SNHG8, SNW1, SPAG1, SPAG5, SPCS2P4, SPPL2A, SRP9, STAG2, STAM, SUMO2, SYDE2, SYPL1, TAF7, TAF9,
TAX1BP3, TBCA, TDG, TERF2IP, THAP9-AS1, TIGAR, TMA7, TMBIM6, TMEM126A, TMEM14C, TMEM167A, TMEM167B, TMSB4X, TMX2, TNFRSF12A, TOMM20, TOMM7, TOP1, TOP2A, TOR1AIP1, TPX2, TRA2B, TRIAP1, TTK, TUBA1A,
TUBB3, TUFT1, TXNIP, UBE2A, UBE2C, UBE2S, UBL5, UQCRC2, UQCRQ, USP32P2, VBP1, VCPKMT, VDAC2, WAC, WDR45B, WDR82, WDR83OS, YBX1, YPEL5, YTHDF2, YTHDF3, YWHAG, YY1, ZBTB11, ZC3H15,
ZC3H7A, ZDHHC20, ZFAS1, ZNF146, ZNF217, ZNF430, ZNF791, ZNF93, ZNG1A, ZWINT, ZYX

Down-regulated or lower (214):
AARS1 ACLY AHSA1 AKT1 AMZ2 ANP32B ANXA6 APEX1 ARPC2 ASS1 ATIC ATRAID BLVRB BNIP3 BZW2 C1QBP C6orf62 CACYBP CBS CCNI CCT2 CCT3 CDK4 CEBPB CETN3
CLDN3 COX6C CPNE3 CRABP2 CRYZ CXCL12 DARS1 DBI DCAF6 DCPH1 DCTPP1 DDIT4 EBAG9 EEF1A1 EEF1A1P9 EEF1G EGR1 EIF2AK1 EIF3CL EIF3E EIF4A1 EIF4B ELOVL2 F8A1 FABP5
FBL FDFT1 G6PD GAPDH GGCT GNPNAT1 GPI GTF2IP1 GTF3A HAUS1 HDGF HMGB1 HNRNPA1 HNRNPA1L2 HNRNPA1P10 HNRNPA3 HSP90AA1 HSP90AB1 HSPA1A HSPA8 HSPB1 HSPD1 HSPE1 HSPH1 IARS1
IARS2 IER3 IMPDH2 INTS13 IRX3 IRX5 ISOC1 KRT18 KRT19 KRT8 LARS1 LDHA LTA4H LYSMD2 MAT2A MEPCE MIR1244-3 MIR21 MLF2 MLPH MRPL15 MRPL24 MRPL3 MRPS33 MT-ATP6
MT-CO1 MT-CO2 MT-CO3 MT-ND2 MT-ND3 MT-ND4 MTHFD1 MTHFD2 MTIF2 MTMR4 MYC MYO5C NAE1 NDUFB10 NDUFB4 NDUFB9 NELFE NHERF1 NIPSNAP1 NPM1 NUCKS1 OAZ1 PAICS PCLAF PFN1
PFN2 PHB2 PKD1P1 PKM POP5 PPIB PRDX1 PRIM1 PRMT6 PSMG1 PTDSS1 PTGES3 PTMA PTPRO PUS7 QARS RACK1 RAN RARS1 RBBP7 RCC2 RFX5 RHOB RHOBTB3 RNASEH2A
RPA3 RPL11 RPL13 RPL13A RPL13AP6 RPL14 RPL15 RPL17 RPL19 RPL21 RPL23 RPL23A RPL30 RPL32 RPL34 RPL35 RPL36 RPL36A RPL39 RPL41 RPL6 RPL7A RPL9 RPLP0 RPLP0P6
RPP40 RPS14P3 RPS18 RPS2 RPS20 RPS3A RPS4X RPS6 RPS7 RPS8 RUVBL1 SEMA3C SERPINH1 SET SHLD2 SIAH2 SLC1A5 SLC26A2 SLC39A6 SNHG16 SNRPF SOD1 SRSF9 STARD10 STARD7
TFF1 TIMMDC1 TMBIM4 TMED2 TMEM14A TPT1 TRIP13 TSPYL5 TUBB UBB UFD1 UNG XBP1 XPOT

Set: NSC59687(Oxyphenisatinacetate) GSE45046 mcf7:341
Study: GSE45046
